Organism: Homo sapiens
Source: Enrichr library LINCS L1000 Chem Pert
Set type: genes differentially expressed after treatment with a drug or compound
Resource: https://clue.io/

Up-regulated or higher (99):
- ADGRL2 (adhesion G protein-coupled receptor L2)
- AHCY (adenosylhomocysteinase)
- AHNAK2 (AHNAK nucleoprotein 2)
- AK4 (adenylate kinase 4)
- APOE (apolipoprotein E)
- ARL4C (ARF like GTPase 4C)
- BBLN (bublin coiled coil protein)
- BHLHE41 (basic helix-loop-helix family member e41)
- BST2 (bone marrow stromal cell antigen 2)
- C3 (complement C3)
- CCL8 (C-C motif chemokine ligand 8)
- CCNB1IP1 (cyclin B1 interacting protein 1)
- CCND1 (cyclin D1)
- CD24 (CD24 molecule)
- CFB (complement factor B)
- CLU (clusterin)
- COL14A1 (collagen type XIV alpha 1 chain)
- CPD (carboxypeptidase D)
- CXCL13 (C-X-C motif chemokine ligand 13)
- CXCL14 (C-X-C motif chemokine ligand 14)
- DCUN1D4 (defective in cullin neddylation 1 domain containing 4)
- DDR1 (discoidin domain receptor tyrosine kinase 1)
- DEFB1 (defensin beta 1)
- DPP4 (dipeptidyl peptidase 4)
- DPT (dermatopontin)
- EIF2AK2 (eukaryotic translation initiation factor 2 alpha kinase 2)
- EPHA3 (EPH receptor A3)
- EREG (epiregulin)
- FHL1 (four and a half LIM domains 1)
- GGT1 (gamma-glutamyltransferase 1)
- GOLGA8B (golgin A8 family member B)
- HERC5 (HECT and RLD domain containing E3 ubiquitin protein ligase 5)
- HERC6 (HECT and RLD domain containing E3 ubiquitin protein ligase family member 6)
- HES1 (hes family bHLH transcription factor 1)
- HNRNPD (heterogeneous nuclear ribonucleoprotein D)
- HSPH1 (heat shock protein family H (Hsp110) member 1)
- IFI44 (interferon induced protein 44)
- IFI44L (interferon induced protein 44 like)
- IFI6 (interferon alpha inducible protein 6)
- IFIH1 (interferon induced with helicase C domain 1)
- IFIT1 (interferon induced protein with tetratricopeptide repeats 1)
- IFIT3 (interferon induced protein with tetratricopeptide repeats 3)
- IGF1 (insulin like growth factor 1)
- ISG15 (ISG15 ubiquitin like modifier)
- ITPR3 (inositol 1,4,5-trisphosphate receptor type 3)
- KLF5 (KLF transcription factor 5)
- L1CAM (L1 cell adhesion molecule)
- LAMA5 (laminin subunit alpha 5)
- LAPTM4B (lysosomal protein transmembrane 4 beta)
- LGALS3BP (galectin 3 binding protein)
- LGR5 (leucine rich repeat containing G protein-coupled receptor 5)
- LIPG (lipase G, endothelial type)
- LRPPRC (leucine rich pentatricopeptide repeat containing)
- MACF1 (microtubule actin crosslinking factor 1)
- MARCKS (myristoylated alanine rich protein kinase C substrate)
- MATN2 (matrilin 2)
- MUC16 (mucin 16, cell surface associated)
- MUC5B (mucin 5B, oligomeric mucus/gel-forming)
- MX1 (MX dynamin like GTPase 1)
- MXRA5 (matrix remodeling associated 5)
- NACC2 (NACC family member 2)
- NFIB (nuclear factor I B)
- NRCAM (neuronal cell adhesion molecule)
- OAS2 (2'-5'-oligoadenylate synthetase 2)
- OAS3 (2'-5'-oligoadenylate synthetase 3)
- OASL (2'-5'-oligoadenylate synthetase like)
- OLA1 (Obg like ATPase 1)
- PAX8 (paired box 8)
- PDXK (pyridoxal kinase)
- PECR (peroxisomal trans-2-enoyl-CoA reductase)
- PFKM (phosphofructokinase, muscle)
- PPAT (phosphoribosyl pyrophosphate amidotransferase)
- PRKCH (protein kinase C eta)
- PTN (pleiotrophin)
- PTPRN2 (protein tyrosine phosphatase receptor type N2)
- RBP1 (retinol binding protein 1)
- RPL31 (ribosomal protein L31)
- RRAGD (Ras related GTP binding D)
- RSAD2 (radical S-adenosyl methionine domain containing 2)
- SAMM50 (SAMM50 sorting and assembly machinery component)
- SCG2 (secretogranin II)
- SEL1L3 (SEL1L family member 3)
- SLC67A1 (solute carrier family 67 member 1)
- SLCO1B3 (solute carrier organic anion transporter family member 1B3)
- SMARCD3 (SWI/SNF related BAF chromatin remodeling complex subunit D3)
- SOX9 (SRY-box transcription factor 9)
- SPON1 (spondin 1)
- SVIL (supervillin)
- TIMCC (TIM double twin CX3C motif chaperone)
- TM4SF1 (transmembrane 4 L six family member 1)
- TNFAIP2 (TNF alpha induced protein 2)
- TNIK (TRAF2 and NCK interacting kinase)
- TOM1L1 (target of myb1 like 1 membrane trafficking protein)
- TSPAN4 (tetraspanin 4)
- TUBA4A (tubulin alpha 4a)
- UFM1 (ubiquitin fold modifier 1)
- VLDLR (very low density lipoprotein receptor)
- WWC1 (WW and C2 domain containing 1)
- ZKSCAN1 (zinc finger with KRAB and SCAN domains 1)

Down-regulated or lower (81):
- ABHD4 (abhydrolase domain containing 4, N-acyl phospholipase B)
- ACAT2 (acetyl-CoA acetyltransferase 2)
- AQP3 (aquaporin 3 (Gill blood group))
- ASNS (asparagine synthetase (glutamine-hydrolyzing))
- ATP1B1 (ATPase Na+/K+ transporting subunit beta 1)
- BTG1 (BTG anti-proliferation factor 1)
- C6orf62 (chromosome 6 open reading frame 62)
- CAV2 (caveolin 2)
- CD9 (CD9 molecule)
- CD99 (CD99 molecule (Xg blood group))
- CDKN1A (cyclin dependent kinase inhibitor 1A)
- CEMIP (cell migration inducing hyaluronidase 1)
- CHN2 (chimerin 2)
- CITED2 (Cbp/p300 interacting transactivator with ED-rich tail 2)
- CLDN5 (claudin 5)
- COXFA4L2 (cytochrome c oxidase hypoxia associated subunit FA4L2)
- CREB1 (cAMP responsive element binding protein 1)
- CYB5A (cytochrome b5 type A)
- DLC1 (DLC1 Rho GTPase activating protein)
- EAPP (E2F associated phosphoprotein)
- EFS (embryonal Fyn-associated substrate)
- EGR1 (early growth response 1)
- EIF5 (eukaryotic translation initiation factor 5)
- ENG (endoglin)
- ENPP2 (ectonucleotide pyrophosphatase/phosphodiesterase 2)
- EPS8 (EGFR pathway substrate 8, signaling adaptor)
- F13A1 (coagulation factor XIII A chain)
- FABP4 (fatty acid binding protein 4)
- FABP5 (fatty acid binding protein 5)
- FDFT1 (farnesyl-diphosphate farnesyltransferase 1)
- FN1 (fibronectin 1)
- FOS (Fos proto-oncogene, AP-1 transcription factor subunit)
- FOXO4 (forkhead box O4)
- FST (follistatin)
- GLUL (glutamate-ammonia ligase)
- GULP1 (GULP PTB domain containing engulfment adaptor 1)
- H1-10 (H1.10 linker histone)
- H2AX (H2A.X variant histone)
- H2AZ2 (H2A.Z variant histone 2)
- H2BC12L (H2B clustered histone 12 like)
- HMOX1 (heme oxygenase 1)
- HOXC6 (homeobox C6)
- ICAM1 (intercellular adhesion molecule 1)
- INSIG1 (insulin induced gene 1)
- ISOC1 (isochorismatase domain containing 1)
- KLF2 (KLF transcription factor 2)
- KLF9 (KLF transcription factor 9)
- KLHDC2 (kelch domain containing 2)
- LDLR (low density lipoprotein receptor)
- LPAR1 (lysophosphatidic acid receptor 1)
- MAN1A1 (mannosidase alpha class 1A member 1)
- MCL1 (MCL1 apoptosis regulator, BCL2 family member)
- MIR22HG (MIR22 host gene)
- MOK (MOK protein kinase)
- MPO (myeloperoxidase)
- MTSS1 (MTSS I-BAR domain containing 1)
- NR4A2 (nuclear receptor subfamily 4 group A member 2)
- NR4A3 (nuclear receptor subfamily 4 group A member 3)
- NREP (neuronal regeneration related protein)
- PLEKHA5 (pleckstrin homology domain containing A5)
- PLK1 (polo like kinase 1)
- PLPP3 (phospholipid phosphatase 3)
- POLD4 (DNA polymerase delta 4, accessory subunit)
- PRF1 (perforin 1)
- PTPRZ1 (protein tyrosine phosphatase receptor type Z1)
- RANBP9 (RAN binding protein 9)
- RHOB (ras homolog family member B)
- RPS6KA2 (ribosomal protein S6 kinase A2)
- SELENOP (selenoprotein P)
- SGK1 (serum/glucocorticoid regulated kinase 1)
- SLC38A2 (solute carrier family 38 member 2)
- SPON2 (spondin 2)
- ST3GAL5 (ST3 beta-galactoside alpha-2,3-sialyltransferase 5)
- STMN1 (stathmin 1)
- TCF4 (transcription factor 4)
- TFPI (tissue factor pathway inhibitor)
- TMT1A (thiol methyltransferase 1A)
- TUBB2A (tubulin beta 2A class IIa)
- VDAC1 (voltage dependent anion channel 1)
- WDTC1 (WD and tetratricopeptide repeats 1)
- ZFAND5 (zinc finger AN1-type containing 5)

Set: LJP006 HA1E 24H-AZD-5438-0.37
